# CPC006 A673 6H-imd 0354-10.0

Organism: Homo sapiens
Source: Enrichr library LINCS L1000 Chem Pert
Set type: genes differentially expressed after treatment with a drug or compound
Resource: https://clue.io/

Up-regulated or higher (117):
- C5 (complement C5)
- TM4SF1 (transmembrane 4 L six family member 1)
- ARID4B (AT-rich interaction domain 4B)
- C11orf71 (chromosome 11 open reading frame 71)
- EDEM2 (ER degradation enhancing alpha-mannosidase like protein 2)
- ZNF787 (zinc finger protein 787)
- CCL25 (C-C motif chemokine ligand 25)
- ZNF783 (zinc finger protein 783)
- ARIH1 (ariadne RBR E3 ubiquitin protein ligase 1)
- CPNE3 (copine 3)
- ZNHIT6 (zinc finger HIT-type containing 6)
- PATJ (PATJ crumbs cell polarity complex component)
- PKLR (pyruvate kinase L/R)
- ARHGAP28 (Rho GTPase activating protein 28)
- ARID5B (AT-rich interaction domain 5B)
- COIL (coilin)
- OXA1L (OXA1L mitochondrial inner membrane insertase)
- CALHM2 (calcium homeostasis modulator family member 2)
- DTNA (dystrobrevin alpha)
- RRP1B (ribosomal RNA processing 1B)
- RETREG2 (reticulophagy regulator family member 2)
- SOX11 (SRY-box transcription factor 11)
- AKAP13 (A-kinase anchoring protein 13)
- MELK (maternal embryonic leucine zipper kinase)
- APBA1 (amyloid beta precursor protein binding family A member 1)
- CD44 (CD44 molecule (IN blood group))
- FBXL12 (F-box and leucine rich repeat protein 12)
- CYP51A1 (cytochrome P450 family 51 subfamily A member 1)
- CHD8 (chromodomain helicase DNA binding protein 8)
- GUF1 (GTP binding elongation factor GUF1)
- ARHGAP33 (Rho GTPase activating protein 33)
- ZNF79 (zinc finger protein 79)
- ACAA2 (acetyl-CoA acyltransferase 2)
- MNAT1 (MNAT1 component of CDK activating kinase)
- UTP14A (UTP14A small subunit processome component)
- ERG (ETS transcription factor ERG)
- PLPBP (pyridoxal phosphate binding protein)
- EN1 (engrailed homeobox 1)
- CPN2 (carboxypeptidase N subunit 2)
- PPP1R14B (protein phosphatase 1 regulatory inhibitor subunit 14B)
- CD4 (CD4 molecule)
- KPNA6 (karyopherin subunit alpha 6)
- CLOCK (clock circadian regulator)
- ZWILCH (zwilch kinetochore protein)
- CD47 (CD47 molecule)
- AQP1 (aquaporin 1 (Colton blood group))
- HAVCR1 (hepatitis A virus cellular receptor 1)
- INF2 (inverted formin 2)
- OGFRL1 (opioid growth factor receptor like 1)
- CUL4B (cullin 4B)
- PAX8 (paired box 8)
- OR7C1 (olfactory receptor family 7 subfamily C member 1)
- MMP1 (matrix metallopeptidase 1)
- CSHL1 (chorionic somatomammotropin hormone like 1)
- L1CAM (L1 cell adhesion molecule)
- DHX38 (DEAH-box helicase 38)
- ADAMTS7 (ADAM metallopeptidase with thrombospondin type 1 motif 7)
- ZSWIM1 (zinc finger SWIM-type containing 1)
- H2BC8 (H2B clustered histone 8)
- XK (X-linked Kx blood group antigen, Kell and VPS13A binding protein)
- CMPK1 (cytidine/uridine monophosphate kinase 1)
- PLK1 (polo like kinase 1)
- IPO9 (importin 9)
- NQO2 (N-ribosyldihydronicotinamide:quinone dehydrogenase 2)
- PAIP1 (poly(A) binding protein interacting protein 1)
- BMP10 (bone morphogenetic protein 10)
- LDLR (low density lipoprotein receptor)
- AP2S1 (adaptor related protein complex 2 subunit sigma 1)
- CALU (calumenin)
- ZXDC (ZXD family zinc finger C)
- ARHGAP35 (Rho GTPase activating protein 35)
- ZSCAN2 (zinc finger and SCAN domain containing 2)
- ZNHIT2 (zinc finger HIT-type containing 2)
- ITCH (itchy E3 ubiquitin protein ligase)
- CACNB2 (calcium voltage-gated channel auxiliary subunit beta 2)
- NRP1 (neuropilin 1)
- LOC100508797
- CLDN15 (claudin 15)
- CNTN1 (contactin 1)
- ATRAID (all-trans retinoic acid induced differentiation factor)
- SLC14A2 (solute carrier family 14 member 2)
- CEP76 (centrosomal protein 76)
- CBLL1 (Cbl proto-oncogene like 1)
- NEU2 (neuraminidase 2)
- C1orf35 (chromosome 1 open reading frame 35)
- ZNHIT3 (zinc finger HIT-type containing 3)
- HOMER2 (homer scaffold protein 2)
- COCH (cochlin)
- REG1CP (regenerating family member 1 gamma, pseudogene)
- ERVMER34-1 (endogenous retrovirus group MER34 member 1, envelope)
- CCHCR1 (coiled-coil alpha-helical rod protein 1)
- HSPH1 (heat shock protein family H (Hsp110) member 1)
- L1TD1 (LINE1 type transposase domain containing 1)
- PKP3 (plakophilin 3)
- PRPF4 (pre-mRNA splicing tri-snRNP complex factor PRPF4)
- CCKBR (cholecystokinin B receptor)
- ING1 (inhibitor of growth family member 1)
- HIPK3 (homeodomain interacting protein kinase 3)
- DGCR11 (DiGeorge syndrome critical region gene 11)
- DMWD (DM1 locus, WD repeat containing)
- ZXDB (zinc finger X-linked duplicated B)
- NOTCH1 (notch receptor 1)
- HIGD2A (HIG1 hypoxia inducible domain family member 2A)
- ADAM28 (ADAM metallopeptidase domain 28)
- EPOR (erythropoietin receptor)
- AGAP2 (ArfGAP with GTPase domain, ankyrin repeat and PH domain 2)
- ZRSR2 (zinc finger CCCH-type, RNA binding motif and serine/arginine rich 2)
- DIMT1 (DIM1 rRNA methyltransferase and ribosome maturation factor)
- PPCDC (phosphopantothenoylcysteine decarboxylase)
- ADH5 (alcohol dehydrogenase 5 (class III), chi polypeptide)
- GDI2 (GDP dissociation inhibitor 2)
- AFF1 (ALF transcription elongation factor 1)
- CFH (complement factor H)
- IGHM (immunoglobulin heavy constant mu)
- CARMIL1 (capping protein regulator and myosin 1 linker 1)
- ZWINT (ZW10 interacting kinetochore protein)
- ARID3B (AT-rich interaction domain 3B)

Down-regulated or lower (28):
CFLAR, IGF2R, AGRN, ACO2, DMAC2, DOCK6, CIB2, DNPH1, CAPG, IGFBP6, H2BC8, ATP5MG, FAM234B, DCAF6, KIAA0753, ENDOU, TANK, RSU1, NGRN, AP3S2, DCUN1D4, DCAF7, PLSCR1, ATP6V0C, EXOSC5,
BBLN, SESN1, RETREG2
